# Facilitates Pbmc-Derived Mφs Tams GSE143583 1

Organism: Homo sapiens
Source: Enrichr library RNAseq Automatic GEO Signatures Human
Set type: genes differentially expressed between conditions of a GEO RNA-seq study

Up-regulated or higher (250):
ACAA2, ACAT2, ACP3, ADAM28, ADAMTS2, ADM, ADRA2B, AK4, ANKRD29, ANO5, AOC1, ARHGAP24, ARHGEF5, ATL1, ATP9A, BCAR1, BEX3, BHLHE40, C1orf21, C2orf92, CA11, CA2, CALD1, CARMIL1, CASR,
CCL1, CCL22, CCL5, CCND1, CD164, CD300LB, CD52, CD59, CDCP1, CDS1, CFB, CHI3L2, CHIT1, CHST15, CLDN12, COL11A2, COX5B, CPNE6, CRABP2, CTNS, CTSK, CYGB, CYP27B1, CYP4F22, CYP4X1,
DACT1, DAG1, DBN1, DCSTAMP, DEPP1, DHCR24, DHRS9, DIRAS2, DIXDC1, DKK2, DPP4, DPYSL3, DSP, DUSP14, EHD3, ELAVL4, ELOVL6, EPAS1, EPB41L1, EPOP, EPS8, EPS8L2, F3, FAIM, FANCE,
FBXO32, FEM1C, FER1L6, FGF11, FGFR1, FGR, FNIP2, GALNT12, GCLC, GFOD1, GINS3, GM2A, GPAT2, GPD1, GPER1, GPNMB, GUCY1A1, H2AC6, HHAT, HMGB3, HOMER1, HOPX, HPGD, HSPB7, HTRA1,
HTRA3, ID2, IGFBP6, ITGB3, ITGB5, ITPKB, JAKMIP2, KCNF1, KCNJ1, KCNJ5-AS1, KIAA1210, KIAA1755, KIF17, KLK4, LAMP3, LCNL1, LGMN, LINGO1, LMO4, LPL, LRRC28, LRRC32, LRRC8A, LSR, LXN,
MAN1A1, MAP7, MCU, MDGA1, MDK, MET, MFHAS1, MME, MMP12, MMP7, MREG, MTSS1, MTUS1, MYL9, MYLK, MYO1B, MYO1D, MYO6, MYRF, NCAPH, NCKAP1, NDP, NDRG2, NDRG4, NES,
NIPAL2, NLGN2, NPR1, NR1H3, NREP, PADI2, PALLD, PAM, PDK4, PHKA1, PIK3CB, PLBD1, PLCL1, PLEK, PLIN2, PLS1, PPIC, PPM1H, PPP2R3A, PSD3, PSEN2, PTGDS, PTK7, PTPRA, RAB11FIP4,
RAI14, RAP1GAP, RARRES1, RBPMS2, RETREG1, RIPK2, RNASE1, RND3, RNF128, RNF207, RP5-1052I5.2, RTN4R, SCD, SDC1, SDC2, SDS, SELENOP, SEPTIN3, SERPINI1, SH3GLB1, SH3RF2, SIGLEC15, SLAMF6, SLC1A4, SLC25A23,
SLC28A3, SLC30A3, SLC38A1, SLC44A2, SLC7A8, SOX4, SPECC1, SPON2, SPP1, SRD5A3, ST6GAL1, STRA6, STUM, SUCNR1, SULT1C2, SYNC, SYNGR1, SYP, SYT11, SYT7, TACSTD2, TDO2, TEAD2, TEAD3, TFRC,
TGM2, TIE1, TIMP2, TIMP3, TIPE1, TJP1, TM4SF1, TMEM117, TMEM164, TNFRSF21, TNS2, TOB1, TRIM31, TRIM54, TSKU, TSPAN15, TSPAN17, TSPAN3, UNC5B, USP2, VGLL4, VIT, VSTM2L, ZBTB7C, ZNF521

Down-regulated or lower (250):
AC011380.8 ACE ACVRL1 ADA2 ADAMTS14 ADAMTSL4 ADORA2B AHRR AIF1 AIFM3 ALOX5 ANKRD22 APBB3 APOBEC3A APOL3 ARHGEF10L ARMH1 ARRDC2 ASGR2 ATG16L2 AXL BTG2 BTN2A2 C16orf54 C1QA
C1QB C1QC C2 C3AR1 CALHM6 CAMK1 CAMK1D CARD9 CCL2 CCL7 CCL8 CCR1 CCR2 CD101 CD14 CD163 CD209 CD300E CEP131 CES1 CFP CGAS CIITA CISH CITED2
CLEC10A CLEC4A CLEC4D CLEC4E CLEC4G CLEC5A CLEC6A CLINT1 CLIP2 CMKLR1 COL23A1 COLEC12 CPVL CREB5 CRISPLD2 CSF1R CSF2RA CTSH CXCL10 CXCL2 CXCL3 CXCL9 DDIT4 DDR1 DENND5A
DNAJC5B DOK2 DUSP1 DUSP6 EGR1 EGR3 ENTPD6 EPB41L3 EPHB2 ERCC2 ETV5 ETV6 FCAR FCER2 FCGR1BP FCGR2A FCGR2B FCGR2C FCGR3A FCGR3B FCN1 FGD2 FGD3 FKBP4 FOS
FOSB FPR3 FRAT1 FRAT2 FZD2 G0S2 GABBR1 GAS6 GBGT1 GGT5 GIMAP5 GLT1D1 GPR141 GRIN3A GSAP HLA-DOA HLA-DQA1 HLA-DQA2 HLA-DQB1 HLA-DQB2 HLA-DRB3 HOMER3 HSPA1A HSPA6 HSPA7
ICOSLG IER2 IER3 IFFO1 IGFLR1 IL12RB1 IL18 IL1R1 IL1R2 IL21R IL3RA IL6 IL7R ITGAL JDP2 KCNH3 KCNMB1 KCNQ1 KLF2 KLF4 KMO KSR1 LAIR1 LAMB3 LAT2
LILRB2 LILRB5 LRRC25 LTBP2 LYSMD2 MAFB MARCKS MEFV MKNK1 MPEG1 MS4A14 MS4A7 MT1F NCF1C NEU3 NFKBIZ NID1 NISCH NLRP1 NLRP12 NLRP3 NOD1 NOTCH1 NT5DC2 OGG1
OLFML2A OLFML2B P2RY6 PALM2AKAP2 PARVG PATZ1 PCNX1 PDCD1LG2 PDE7A PID1 PLEKHA7 PLEKHG3 POU2F2 PREX1 PRKCA PTAFR PTPRE PXK RAB32 RASA4B RASGRP4 RASSF2 RGL1 RIPOR2 RP11-848G14.5
RP11-87C12.2 RP13-726E6.2 RPL17 RPL32 RPL7AP64 RPS23 RTL5 RUNX1 S100A8 S100A9 SASH1 SEMA4A SERPINA1 SIRPB2 SLC11A1 SLC2A3 SLC43A2 SLCO2B1 SORL1 STAB1 STAC STEAP3 TAGAP TGFBI TIFAB
TIMP1 TLR2 TMEM121B TMEM170B TMOD2 TNC TNFSF12-TNFSF13 TNFSF13 TNFSF8 TNNT1 TOB2 TRPM2 TSHZ3 TSPAN4 TWNK VASH1 VCAN VDR VEGFA VENTX VSIG4 ZCCHC24 ZFP36 ZFP36L2 ZNF503

Study: GSE143583
